Organism: Homo sapiens
Source: CM4AI KOLF21J CRISPRi Gene Perturbation Atlas, Harmonizome

Up-regulated genes (233):
ABLIM3, ACER1, ACRBP, ADGB, ADGRA1, ADSS2, AGBL1, ALAS2, ALOXE3, AOC3, APOA1, AREL1, ARL6IP6, ATP4B, AVPR2, BBS5, BHLHA15, BPIFB1, C1QTNF9, C8orf48, CASS4, CCDC121, CCDC62, CCL27, CDH22,
CDHR5, CEMP1, CES4A, CFAP276, CFAP54, CFAP65, CGB7, CHADL, CHRNB4, CHST5, CLCNKA, CLDN9, CLEC4D, CLRN2, CPB2, CPED1, CRIPTO, CSDC2, CYBA, CYBB, DEFB108B, DENR, DES, DIPK1A, DNAAF8,
DNAH14, DRD4, ELAC1, ENTPD3, EPCIP, EPHA4, ERCC6L, ERV3-1, ERVMER34-1, ERVV-2, EXOC1L, FAM153A, FAM156B, FAM240C, FAM90A26, FBXO27, FCRLB, FMO3, FNDC7, FSCN2, G6PC3, GABRR1, GALNT10, GALNT5, GCM1,
GDF10, GJA5, GJD4, GLYATL1B, GPBAR1, GPR149, GPR26, GPRASP2, GUCY1A2, HCLS1, HLA-DOB, HMX3, HNF1B, HPD, IBTK, IDO1, IFNLR1, IGFBP1, IKZF3, IL1RN, IL27, IL31RA, IMPG1, IRF5, ITGBL1,
ITPRIPL2, KCNA3, KCNA7, KHDRBS2, KRT86, LBHD1, LGI3, LHFPL7, LHX3, LMOD2, LOC124904542, LOXHD1, LRRC56, LRRC61, LRRC70, LRRC74B, LTB, LY6G6D, LY6S, MACF1, MAGEB2, MAP3K7CL, MEIOSIN, MINAR2, MISP,
MPIG6B, MS4A15, MS4A4A, MSX1, MSX2, MYCBPAP, MYOCOS, MYPN, NFE2, NKX3-1, NPIPB15, NT5C1A, NTRK2, NUTM2B, NWD2, OR10AG1, OR2A14, OR4D9, OR56A4, OTP, PAICS, PATE4, PCDHB6, PDGFRL, PGC,
PIERCE2, PITX2, PLA2G4E, PLEKHG7, PMM2, POF1B, POM121L2, PPT2, PRDM1, PRR18, PTGER2, RAB10, RANGAP1, RAPSN, RBP4, REP15, RETNLB, RHEX, RNASE11, RPS27L, RRH, RTL9, S1PR5, SCGN, SEZ6L,
SIDT1, SIPA1L2, SLC22A11, SLC22A7, SLC23A3, SLC25A34, SLC2A4RG, SLC35G5, SLFN12L, SMIM45, SMYD3, SNX5, SPATA9, SPHK1, SPINK4, SPMAP2, SRD5A2, SSTR1, STARD6, SUSD2, SYCP2, TACSTD2, TBX20, TEKT2, TIMM8A,
TM4SF1, TMEM176A, TMEM18, TMEM235, TMEM88, TMIGD2, TMPRSS15, TMSB10, TNFRSF14, TNFSF18, TNMD, TNPO3, TPPP2, TRAPPC10, TSPAN11, TSPAN13, TTC36, TTC7A, TUBB4B, TYR, UCKL1, UPK3BL2, UQCRC2, WEE2, WFDC1,
WNK4, WSB1, XBP1, ZBTB41, ZDHHC18, ZMYND12, ZNF648, ZNF804B

Silenced gene: ITLN2
